Organism: Homo sapiens
Source: Enrichr library RNAseq Automatic GEO Signatures Human
Set type: genes differentially expressed between conditions of a GEO RNA-seq study

Up-regulated or higher (250):
ABCA2, ABCA8, AC005488.11, ACKR3, ADAM33, ADCY2, ADGRB1, ADGRG1, ADORA1, AGTR1, ANP32E, AP000350.10, AQP4, AQP7P2, AQP7P4, ARHGAP20, ARHGAP6, ARHGEF4, ASB9, ASPNAT, ATP10A, ATP2B2, AXL, B3GNT7, BCL6,
BEGAIN, BEX3, BRINP2, C14orf132, C1QTNF5, CA14, CA3, CACNG5, CAMK2N1, CAMKV, CARMIL1, CBARP, CCDC102B, CCDC106, CCN3, CCND1, CDH1, CELF2, CEND1, CERS1, CHRNA9, CNGA3, CNIH3, CNKSR2, CNR1,
COL16A1, CPNE5, CSF1, CTD-2545G14.7, CTSC, DAB1, DBNDD2, DCT, DCTPP1, DIO2, DIPK1B, DLX1, DSEL, DUSP4, EEF1A2, EFCC1, EGR2, EMILIN1, ERF, FAM131C, FAM166AP3, FAM181A, FAM181B, FAT3, FDFT1,
FEM1C, FFAR4, FIBIN, FJX1, FOXD4L6, FREM2, GAREM2, GDF15, GFAP, GJA1, GJB1, GLRA2, GPM6B, GPR139, GPR162, GPR37L1, GRIA2, GRIA4, GRIK1, GRIN2B, HDGF, HEPACAM, HEPN1, HEY1, HMGCS1,
HS3ST4, HSD17B14, ICAM1, IDI1, IGFBP3, IGSF11, IGSF21, IGSF9, INPP5D, INSYN2A, ISLR, ITGB4, JCAD, KCNF1, KCNH2, KCNJ10, KCNJ16, KCNJ2, KCNJ4, KCTD16, KLHDC7A, KLHDC8A, KRT7, LAMA4, LDHB,
LGALS9, LGR6, LRATD2, LRFN4, LRRC10B, LRRN4CL, LSAMP, MAL, MAOA, MAOB, MCRIP2, MEX3A, MFAP2, MREG, MSMO1, MTMR2, MTSS2, MYH7, NAT14, NCAN, NEDD9, NEK6, NES, NGEF, NOTCH3,
NRP2, OBSCN, OPRD1, OSBPL3, PCBP4, PCDHGA3, PDE4B, PFKFB2, PGAP1, PHF23, PIEZO2, PIRT, PITPNM3, PLEKHA4, PLPP2, PLXNA4, PLXNB3, PMEPA1, PMP2, PNCK, PNPLA3, POSTN, PPARGC1A, PPP1CB, PPP1R14A,
PPP1R14B, PPP1R1B, PRKCB, PRR15, PSORS1C2, PTCHD1, PTK2B, PTP4A3, PTPRT, PTPRZ1, PTX3, PYCR1, PYURF, RAB33A, RAB7B, RAP1GAP, RAPGEF3, RASGRP1, RCAN1, RGS6, RLBP1, RND3, RP11-512M8.5, RP11-566K11.2, RP11-578F21.3,
RP11-673C5.1, RP5-877J2.1, SCG2, SEMA3B, SEMA5A, SEPTIN5, SHANK2, SHC2, SLC19A1, SLC26A4, SLC26A7, SLC6A9, SLCO4A1, SMS, SMYD2, SOX6, SPEG, SREBF1, SUMO3, SYNGR1, SYTL5, TGFB2, THBS1, TMEM121, TMEM158,
TMPRSS2, TMSB4X, TNC, TNFRSF14, TNS1, TOMM20, TRIM24, TRIM47, TRIP6, TRPM3, TRPM8, TRPV3, TTC39A, TTYH1, TUBA1A, UBL4A, UCP2, VCAN, VEGFB, VXN, WWC1, ZBTB2, ZBTB7B, ZDHHC15, ZNF219

Down-regulated or lower (250):
HSFX2, ARMH4, TAOK2, SLC25A42, FBN1, QSOX1, ABTB1, KDM1B, DHRS2, H3C14, PSMC1P1, ULBP1, MC1R, C1DP1, STXBP1, AMH, ULK1, DNAJB6, RAB6B, LTB4R, KIDINS220, FAM13B, RP11-106M3.2, STX12, RGL3,
H2BC5, AMPH, TSC22D3, DADB-127H9.10, IZUMO4, RNF24, FAM8A1, INPP4A, DNAJC1, ARHGAP39, CASTOR2, TRAM2, AP3B2, BCL2L11, MYLIP, EDEM2, ZSWIM5, CACNA2D2, SAP25, PINK1, TEP1, RP5-966M1.6, NKX3-1, TLL2, RNASET2,
SYP, NANOS1, RDH12, CTC-398G3.6, NRIP3, ABCC5, RAD9A, GDPD5, NXF1, ZER1, TRIM73, CIB1, CYTH2, TXNIP, ACSL1, WHRN, UBALD2, GRIN3B, CDC42EP2, CLVS2, FAM234A, USP20, DYNLL2, PIP5KL1, JMJD7,
QRICH2, FNBP1, DGKQ, SEMA4F, KLHL26, CYTH1, HSPA1B, GBX2, H2AC19, MYO1D, ERP44, NRGN, PNRC1, CGNL1, ODF2, TUBGCP6, GPRIN1, DMPK, STK10, MKNK2, RIPK1, SLC43A2, CTD-3074O7.11, CDIPT, CTD-2192J16.17,
STARD5, ALDH4A1, CNNM4, SAMHD1, KCNC3, ELOVL4, CDH24, DCXR, INA, LRCH4, BLOC1S5-TXNDC5, REEP4, MICAL2, KLF10, RP11-613M10.8, SESN2, HMGN2P3, SCN3B, RETREG3, NGFR, NXN, H4C15, ZNF423, ZCCHC12, H2BC12L,
STK35, MNMIP1, CEP104, GDE1, CTSB, FOXP4, FAM171A2, SNX29, MAF1, HMGN2P5, HEXIM1, PPP1R13B, H3C15, LINC00680, PNPLA2, ZACN, MIA3, FOXD4L3, GDF11, SIK2, CREG1, MAP3K3, ADM, STRIP2, ZXDC,
RETSAT, ARHGAP27, DISP3, GRM2, NUTM2D, WFIKKN1, GFPT2, SNPH, FRMD4A, EFR3B, EPHB6, NPTXR, RIMKLA, DAGLB, NATD1, RSKR, RGPD6, PLBD2, TLN2, PLEKHH2, FAM124A, ADAM8, PLAGL1, UNC119, H2BC20P,
GADD45B, HBA1, FCGR1BP, MAPKBP1, MAFA, P4HA1, TPPP, JAK1, CASTOR3P, NEO1, YBX1P1, ECE1, BRD2, TCAP, HERC5, AC243587.1, SCPEP1, EXOC8, SSBP3, SMPD1, RUBCN, CHRNB2, ELK3, TENT5C, DLL4,
YJEFN3, TSPAN9, PPM1L, COL5A3, MXD1, STX16-NPEPL1, TUFT1, GATA2, NEDD8-MDP1, BSN, ELAPOR2, LGMN, SYN1, DNAAF3, PRKAR2B, CNNM3, LINC02693, MERTK, ULK2, AC138969.4, H2BC11, TBC1D2B, BAG3, ZIC2, OGA,
TNFAIP1, VAMP1, PPARD, MAP6, LRRC14, POLR2A, SULT1A3, ARRDC4, SLC7A8, ATG4B, MICOS10-NBL1, MAPRE2, RP1-34B20.21, PCYOX1, CDON, IQSEC2, RP11-574F21.3, KCTD21, KCNG2, LRP10, H2BC4, WNT9A, MARCHF8, STX5, ZFP91-CNTF

Gene list: Activity-Regulated Neuroligin-3 Dependency High-Grade GSE99045 1
Study: GSE99045
